CPC018 SKB 24H-u-0126-10.0
Homo sapiens, Enrichr library LINCS L1000 Chem Pert

Set type: genes differentially expressed after treatment with a drug or compound
Resource: https://clue.io/

Up-regulated or higher (45):
EDA2R NPEPL1 SIKE1 RIMS2 LOXL1 ARHGEF10 DTNA SRC DYNC1LI2 HAVCR1 SSTR3 DICER1 EIF4E OGFOD2 SPINK2 SOX11 CCDC25 CBLB GNL3L RREB1 SLC3A2 SLC29A1 NQO2 WSB2 CYP3A43
PODXL RFX1 DDX4 RPL18 IQGAP1 PKLR RGS5 RNASEH2A RPA1 SOD2 PLXNA1 PLSCR2 WNT7A CD7 LHCGR SLC38A7 REEP4 CACNA1I CYP2A7P1 BACH1

Down-regulated or lower (57):
ARFIP2, ITGB4, MVB12B, DCSTAMP, TOX4, MNAT1, WDR83OS, BCLAF1, ADAM17, CCND1, TNK2, USP1, ATP2A3, PREPL, TCF3, BCKDK, AKAP13, NRF1, COPZ1, ADI1, COPS8, HDAC6, AURKA, DDX19A, SGF29,
BCL7A, ADCY9, CAPZB, ATP6V0E1, BCAP29, CACNB1, ARID4A, CA4, CCDC91, GABRG2, C2CD2, ASIC2, LOC100287387, ATP6V0A1, KNG1, ACAA2, FUBP1, ASB4, GPAA1, BCL10, RALB, BRD3OS, LONRF3, ARHGAP15, BMP3,
EXT2, FBXO11, CYP2A6, APEH, ENOPH1, MARS1, SUGCT
